Organism: Homo sapiens
Source: Enrichr library LINCS L1000 Chem Pert
Set type: genes differentially expressed after treatment with a drug or compound
Resource: https://clue.io/

Up-regulated or higher (96):
- CENPM (centromere protein M)
- COL8A2 (collagen type VIII alpha 2 chain)
- KIF2C (kinesin family member 2C)
- ARHGAP28 (Rho GTPase activating protein 28)
- PRCP (prolylcarboxypeptidase)
- NUDT7 (nudix hydrolase 7)
- EPN2 (epsin 2)
- HDAC6 (histone deacetylase 6)
- C5 (complement C5)
- HNF4G (hepatocyte nuclear factor 4 gamma)
- CLDN7 (claudin 7)
- ACTN2 (actinin alpha 2)
- JUN (Jun proto-oncogene, AP-1 transcription factor subunit)
- CHRM2 (cholinergic receptor muscarinic 2)
- C11orf71 (chromosome 11 open reading frame 71)
- JPT2 (Jupiter microtubule associated homolog 2)
- ADCY2 (adenylate cyclase 2)
- PHKB (phosphorylase kinase regulatory subunit beta)
- DCAF10 (DDB1 and CUL4 associated factor 10)
- WASHC3 (WASH complex subunit 3)
- UBQLN2 (ubiquilin 2)
- CYP51A1 (cytochrome P450 family 51 subfamily A member 1)
- DNAH9 (dynein axonemal heavy chain 9)
- FSCN1 (fascin actin-bundling protein 1)
- CLN5 (CLN5 lysosomal BMP synthase)
- HBEGF (heparin binding EGF like growth factor)
- CYP2A7 (cytochrome P450 family 2 subfamily A member 7)
- PAX8 (paired box 8)
- ANK2 (ankyrin 2)
- SLC14A2 (solute carrier family 14 member 2)
- FBXL12 (F-box and leucine rich repeat protein 12)
- ASRGL1 (asparaginase and isoaspartyl peptidase 1)
- CABP5 (calcium binding protein 5)
- MVB12B (multivesicular body subunit 12B)
- ARID5A (AT-rich interaction domain 5A)
- ADCYAP1 (adenylate cyclase activating polypeptide 1)
- CA4 (carbonic anhydrase 4)
- SNCA (synuclein alpha)
- CROCC (ciliary rootlet coiled-coil, rootletin)
- ZNF821 (zinc finger protein 821)
- PRKAG2 (protein kinase AMP-activated non-catalytic subunit gamma 2)
- SPATA6 (spermatogenesis associated 6)
- ATP11B (ATPase phospholipid transporting 11B (putative))
- BAHCC1 (BAH domain and coiled-coil containing 1)
- MAIP1 (matrix AAA peptidase interacting protein 1)
- H3C11 (H3 clustered histone 11)
- HNF4A (hepatocyte nuclear factor 4 alpha)
- C2CD5 (C2 calcium dependent domain containing 5)
- DHPS (deoxyhypusine synthase)
- NFIB (nuclear factor I B)
- HEMK1 (HemK methyltransferase 1, mitochondrial release factors N(5)-glutamine)
- EMC7 (ER membrane protein complex subunit 7)
- PCK2 (phosphoenolpyruvate carboxykinase 2, mitochondrial)
- TRIM13 (tripartite motif containing 13)
- AP2S1 (adaptor related protein complex 2 subunit sigma 1)
- EPOR (erythropoietin receptor)
- CSHL1 (chorionic somatomammotropin hormone like 1)
- CASP6 (caspase 6)
- MNAT1 (MNAT1 component of CDK activating kinase)
- ERG (ETS transcription factor ERG)
- HSD17B11 (hydroxysteroid 17-beta dehydrogenase 11)
- ERLIN1 (ER lipid raft associated 1)
- CRTAP (cartilage associated protein)
- CERS4 (ceramide synthase 4)
- APEH (acylaminoacyl-peptide hydrolase)
- CA14 (carbonic anhydrase 14)
- GRID2 (glutamate ionotropic receptor delta type subunit 2)
- CTRB2 (chymotrypsinogen B2)
- CBLL1 (Cbl proto-oncogene like 1)
- CDHR1 (cadherin related family member 1)
- TCERG1 (transcription elongation regulator 1)
- CPED1 (cadherin like and PC-esterase domain containing 1)
- ATXN10 (ataxin 10)
- DYNC2LI1 (dynein cytoplasmic 2 light intermediate chain 1)
- LOC644450
- PLS1 (plastin 1)
- HLA-DQA1 (major histocompatibility complex, class II, DQ alpha 1)
- IL6ST (interleukin 6 cytokine family signal transducer)
- ANP32A (acidic nuclear phosphoprotein 32 family member A)
- ARHGAP25 (Rho GTPase activating protein 25)
- CCL25 (C-C motif chemokine ligand 25)
- BICC1 (BicC family RNA binding protein 1)
- GPD2 (glycerol-3-phosphate dehydrogenase 2)
- CDH3 (cadherin 3)
- ALG12 (ALG12 alpha-1,6-mannosyltransferase)
- CORIN (corin, serine peptidase)
- BCL2 (BCL2 apoptosis regulator)
- TBC1D1 (TBC1 domain family member 1)
- ZNF83 (zinc finger protein 83)
- INHBE (inhibin subunit beta E)
- BPESC1 (blepharophimosis, epicanthus inversus and ptosis candidate 1)
- LTBP4 (latent transforming growth factor beta binding protein 4)
- PRKCH (protein kinase C eta)
- FBLN1 (fibulin 1)
- ADH5 (alcohol dehydrogenase 5 (class III), chi polypeptide)
- CD1C (CD1c molecule)

Down-regulated or lower (85):
- AAK1 (AP2 associated kinase 1)
- ABCG1 (ATP binding cassette subfamily G member 1)
- ADCK2 (aarF domain containing kinase 2)
- ADGRE5 (adhesion G protein-coupled receptor E5)
- ADK (adenosine kinase)
- AHCYL2 (adenosylhomocysteinase like 2)
- AKTIP (AKT interacting protein)
- ALDH3A2 (aldehyde dehydrogenase 3 family member A2)
- ALOX5AP (arachidonate 5-lipoxygenase activating protein)
- ANAPC5 (anaphase promoting complex subunit 5)
- ANGEL2 (angel homolog 2)
- ANXA11 (annexin A11)
- AP1M2 (adaptor related protein complex 1 subunit mu 2)
- APBB2 (amyloid beta precursor protein binding family B member 2)
- APC2 (APC regulator of Wnt signaling pathway 2)
- ARHGAP26 (Rho GTPase activating protein 26)
- ARPC2 (actin related protein 2/3 complex subunit 2)
- ASGR2 (asialoglycoprotein receptor 2)
- ATXN1 (ataxin 1)
- AUP1 (AUP1 lipid droplet regulating VLDL assembly factor)
- BBIP1 (BBSome interacting protein 1)
- BIN3-IT1 (BIN3 intronic transcript 1)
- CAPN9 (calpain 9)
- CASP1 (caspase 1)
- CCDC33 (coiled-coil domain containing 33)
- CCDC40 (coiled-coil domain 40 molecular ruler complex subunit)
- CCL5 (C-C motif chemokine ligand 5)
- CD164 (CD164 molecule)
- CD44 (CD44 molecule (IN blood group))
- CDK10 (cyclin dependent kinase 10)
- CENPC (centromere protein C)
- CNOT6 (CCR4-NOT transcription complex subunit 6)
- CORO1A (coronin 1A)
- COX7B (cytochrome c oxidase subunit 7B)
- CPNE6 (copine 6)
- CPOX (coproporphyrinogen oxidase)
- CRCT1 (cysteine rich C-terminal 1)
- CRIPT (CXXC repeat containing interactor of PDZ3 domain)
- CTAGE11P (CTAGE family member 11, pseudogene)
- CTTN (cortactin)
- CYLD (CYLD lysine 63 deubiquitinase)
- DDX27 (DEAD-box helicase 27)
- DNAI2 (dynein axonemal intermediate chain 2)
- DRAM1 (DNA damage regulated autophagy modulator 1)
- DTX2 (deltex E3 ubiquitin ligase 2)
- EAF2 (ELL associated factor 2)
- ECEL1 (endothelin converting enzyme like 1)
- EHMT1 (euchromatic histone lysine methyltransferase 1)
- EML3 (EMAP like 3)
- ENSA (endosulfine alpha)
- GRIN1 (glutamate ionotropic receptor NMDA type subunit 1)
- HSPH1 (heat shock protein family H (Hsp110) member 1)
- HTR5A (5-hydroxytryptamine receptor 5A)
- ID3 (inhibitor of DNA binding 3)
- ID4 (inhibitor of DNA binding 4)
- IDH1 (isocitrate dehydrogenase (NADP(+)) 1)
- IDH2 (isocitrate dehydrogenase (NADP(+)) 2)
- IFT74 (intraflagellar transport 74)
- IGFBP1 (insulin like growth factor binding protein 1)
- IGFBP2 (insulin like growth factor binding protein 2)
- ITCH (itchy E3 ubiquitin protein ligase)
- ITGB3 (integrin subunit beta 3)
- KERA (keratocan)
- KIAA0509
- MELK (maternal embryonic leucine zipper kinase)
- MFNG (MFNG O-fucosylpeptide 3-beta-N-acetylglucosaminyltransferase)
- MPP3 (MAGUK p55 scaffold protein 3)
- NALF2 (NALCN channel auxiliary factor 2)
- NPAS2 (neuronal PAS domain protein 2)
- NRG1 (neuregulin 1)
- NRXN2 (neurexin 2)
- OLFML2B (olfactomedin like 2B)
- P2RY2 (purinergic receptor P2Y2)
- PDIA6 (protein disulfide isomerase family A member 6)
- PPIE (peptidylprolyl isomerase E)
- PRDX6 (peroxiredoxin 6)
- PUS7L (pseudouridine synthase 7 like)
- RAB11FIP2 (RAB11 family interacting protein 2)
- RAB27A (RAB27A, member RAS oncogene family)
- SYNRG (synergin gamma)
- TAF6 (TATA-box binding protein associated factor 6)
- TMEM109 (transmembrane protein 109)
- ULK2 (unc-51 like autophagy activating kinase 2)
- YRDC (yrdC N6-threonylcarbamoyltransferase domain containing)
- YWHAH-AS1 (YWHAH antisense RNA 1)

Set: CPC006 NCIH2073 6H-BRD-K05649647-20.0
